# AD-51-LE62_0.01uM

Organism: Homo sapiens
Source: Harmonizome dataset NIBR DRUG-seq U2OS MoA Box Gene Expression Profiles
Set type: drug perturbation
Association: gene-drug perturbation associations by differential expression of gene following drug perturbation
Measurement: gene expression by RNA-seq

Dose=0.01uM, Racepinephrine, alpha-Adrenoceptor Antagonists targeting ADRA1B (Novartis, 838)

Increased expression (3):
- KRT18 (keratin 18)
- MYL2 (myosin light chain 2)
- S100A2 (S100 calcium binding protein A2)

Decreased expression (2):
- TIMMDC1 (translocase of inner mitochondrial membrane domain containing 1)
- ARF6 (ARF GTPase 6)

Link: https://pubchem.ncbi.nlm.nih.gov/compound/838
